A549 BRD4770 10NM 24H
Homo sapiens, Enrichr library Sciplex Drug Perturbation Signatures 2025

Set type: genes differentially expressed after treatment with a drug or compound
Resource: https://jaspar.elixir.no/

Up-regulated or higher (498):
HSPA5, IQCB1, POTEF, TCERG1, SLC38A7, ASXL2, RTN3, SLC16A1, SLC7A5, ANP32A, GLE1, RABL6, CEP350, MYO1B, SFPQ, GTF3C1, ZC3H18, UBE2H, ZFHX3, RPSA, CD44, ZNF721, NEIL3, WDFY2, FDXR,
CA12, TTC17, WWTR1, STRA6, ASCC2, NACC2, EML4, TRIP11, AUTS2, KTN1, SLC25A43, KRT8, GLYR1, PDZD8, PPA2, PPP1R12A, S100A6, SNAPC4, DDX6, UGDH, CCNB1, CASP8AP2, PSMB2, EEF2, IPO5,
SLC12A2, DNAJC3, AP2M1, TMEM184A, VAV3, CBX5, AKR1C3, SLC7A11, RPL22, COPB1, SLC44A1, EMC3, LDHB, ANXA8L1, HSD17B12, CD99L2, EIF4A1, SMG6, MARCHF6, CD24, COL5A2, NOVA1, SET, ODF2, HSPG2,
TUBB, MAPK6, FLNA, TSR1, POLG2, CALM1, PAIP2, ERC2, EIF3A, SCAF11, FSD1L, SLF2, RNF19A, RSPO3, USP34, ATL3, G6PC3, NFE2L1, SNRPB, BLTP2, ITGB1, TLN1, RNFT2, RPS7, CPT1A,
FANCI, NUP153, VWA8, RPL29, TBC1D16, ZNF280D, CPSF2, KIF2A, MUSK, AKR1C2, CELF1, MAML3, MAN2A1, UHRF2, DENND5B, ANXA4, ASH1L, ZBTB38, TCF3, CEP290, UBAP1, P3H2, CCDC14, FADS2, HAT1,
KAT6B, SACS, BTBD9, NOP58, CHD3, WDR70, GCN1, KIAA0930, VIM, ACLY, CACNB4, SOCS6, REV3L, ESCO1, UBE2G1, DSPP, TRAPPC9, CENPF, EPC1, PLEKHA6, FAT1, SRFBP1, SFXN1, ICMT, NAA35,
AAK1, CAPNS1, UQCRC1, MYL6, ADAMTS10, PFN1, ATP6V1G1, DPP7, NFIA, ARID1A, INHBB, ZC3HAV1, PLOD1, RPS8, RNF43, MPG, BRCA1, POLR1G, ACTN4, FTH1, CDC42BPB, SNRNP200, BOD1L1, EFR3A, MGST1,
ACOT7, UBE2D3, LRP6, HADHA, GALNT1, ASPH, CYP24A1, IGSF11, UBL4A, SH3KBP1, FRYL, ACTR2, DHX57, GARRE1, BCOR, NTRK3, HSP90B1, EIF4G3, HSPH1, TANK, SCGB1D1, TMEM131, MAPKAP1, CSRP1, FMNL2,
HSP90AB1, USP22, PAN3, CHD4, CDK19, KRT81, JAK1, CHSY1, DIP2B, RNF138, DNAJC7, MRTFA, ZC3H3, SLC39A14, ALDH1A1, NAP1L4, CPLX2, FBXO17, MRPL58, RPLP1, EPS8, DCBLD2, DGKD, SPOP, RABEPK,
TTC3, RIMKLB, STK24, ITPRIPL2, MTDH, NUDT9, EIF4G1, CADM1, CTCF, MKI67, SFT2D2, TAX1BP1, ABI1, MCM10, SHISA5, STIP1, SLC6A6, GMCL1, EIF3H, PIR, HNF4G, GPBP1, RBBP6, CD59, ELOB,
ARL6IP1, RTN4, ZMYM4, PRRC2B, IQGAP1, VPS13C, MSL2, MYO9B, CCND3, KIF21A, MACROH2A1, MPHOSPH9, MTCL2, STK4, PLEC, CDC27, CLU, NRBP1, EIF5AL1, SENP1, RBM15, PRKCA, TNPO3, USP25, AREG,
BUD23, RPS23, TPT1, THOC2, NQO1, KPNB1, EXOC3, TM4SF1, LRIF1, AGR2, RPL12, XRCC6, NRIP1, ABTB3, ACAP2, TGOLN2, DIPK1A, HSP90AA1, MAP1B, PHF8, ENO1, SMC1A, BBX, EXOC6, RPL35A,
HELB, CBL, BUB1, TMSB10, SPTBN1, MYO1E, TPR, CLPTM1, CMC1, ABCC1, PABPC1, PDSS2, SRRM1, UXS1, RASA2, CAPN1, MLH3, LAPTM4A, HMGA1, HUWE1, CENPE, CCT2, PTBP3, ATL2, CDK5RAP2,
GTF2H1, GALNT18, PDCD6IP, TNFRSF1A, MICU1, HNRNPA1, LASP1, SPTAN1, YTHDF2, RPL3, FTL, RASSF3, CKAP2, CAVIN1, PDGFD, NEO1, RBMS1, TM4SF18, KLF5, RFX3, WDR33, DNAJA1, AREL1, TPI1, PHAX,
PAFAH1B3, CSNK2A2, PRDX5, RDX, MAST4, LOC112694756, TBC1D14, GIT2, SRRM2, GOLM1, DIAPH1, RRAD, SLTM, NAA50, SCD, SERINC3, TLE5, TOR1AIP2, PCYOX1, KIF5B, PRKX, DST, QKI, WDR44, DIAPH2,
GPATCH4, PPIB, SND1, SFXN2, ANXA7, SMIM44, ACO2, LTA4H, PRRC2C, PCM1, TSPAN15, NUP58, NT5C3A, CNIH1, ECE1, PON2, RNF121, EPHX1, NAMPT, TRIM38, CDKL1, CTSC, MESD, TMEM131L, ITGAV,
RPS2, HSPD1, PON3, HNRNPF, RXYLT1, EZH2, MZT2B, PIGT, COX4I1, NOLC1, CD151, RPS14, AHNAK2, PRAG1, CTSD, HMMR, ADAM15, ZNF652, SEC61A1, MYEOV, LRRFIP1, RDH11, ARL4C, CTDSP1, CAMTA1,
OSBPL10, PPP4R3B, CTNNB1, FLNB, NEMF, PHACTR2, CST3, PMEPA1, LRPAP1, GAPDH, SETD1B, PHTF1, BTBD3, ARF4, GUCY1A2, EXOC6B, TAGLN2, RAD18, DYNC1LI1, SETD2, ATXN2, EIF2B3, SGO1, GSR, RPS27A,
WIPF2, DNAJC1, PITPNC1, SEC63, CALU, PCDHGA5, PDE4B, MAP4K5, RRBP1, SPPL2A, MRPL13, NOP56, ANXA2, CSGALNACT1, SQLE, CTSL, HDGF, DNA2, SFTPA2, SYNJ2, LDHA, STX8, FKBP10, ATAD2, LAMP1,
EVPL, PKM, CANX, STAG2, RSU1, LAMC1, MAP4, RPL23, MAPK9, PRC1, ARHGAP32, NRCAM, TBCD, CCNI, MTUS1, KRT18, EIF5B, RPL7A, AKR1B10, SF3B3, ATP2A2, STIM1, ECHDC1

Down-regulated or lower (500):
ABHD3 TPM4 SCAMP2 ERRFI1 LRMDA RAPGEF1 UBE3A CTSB WWC1 RPS6KC1 DDX52 INVS TNPO1 CYB5B PDE10A EEA1 TMTC2 ARHGAP5 ABCC4 MYO1D RAD9A ZFR NRG1 ZDHHC17 LRBA
HPCAL1 CCDC12 KDM5C DENND4C NBEAL1 ST6GAL2 LARGE1 NCOR2 COA1 ZBTB20 MLPH SNX1 N4BP2L2 ABCC3 GOLPH3 KIF1B SIK2 TRIP12 GGA2 USP15 FBXL20 PARP4 NOTCH2 ETFA FBXL2
MAP7 VAPA CNOT10 EPN2 PATJ PCED1B RB1CC1 KYNU LIPH MAP3K2 RAB3GAP2 ATP11A YWHAZ NPEPPS RAP1B ASCC3 SRPK1 PAWR RAB3GAP1 PTGR1 PUS7 LYRM4 FRMD3 BMPR2 MKLN1
ANKH FAF2 CACNG8 SMC5 RBM20 EPN1 LITAF IQCJ-SCHIP1 KIAA1671 MED14 TRIM33 ITGB4 UTRN FNDC3A REV1 PSD3 RBM6 COP1 BCL2L13 PTK2 RARRES1 PHF14 SLMAP SMAD6 TCEA1
ADGRE5 PPIA CTPS2 AVL9 CNTNAP3 RAB1A PSME4 SNTB2 ARID4B GGNBP2 SPNS1 DMXL2 CLIP4 UBE3C WDFY3 PCNX2 TNRC6B MLLT10 ARFGEF2 NTN4 TRIO RNF169 SVIL LMBR1 SPIRE1
SIPA1L3 RESF1 RALGAPA1 ATP6V0E1 STK39 CUL3 ATXN10 MMAB EP300 KDM2A UBE3D SEC13 YAP1 TPD52 CNOT2 MAP2K5 FAM219A RABEP1 PDE8A CCDC91 HNRNPL SLC23A1 VPS29 SERPINE1 TBC1D8
ARHGEF28 GLIS3 HLCS TTC28 YWHAE HIPK2 ARMC9 MYOF TENT4A DAPK1 MPZ DSTYK RPS3 UTP20 CNKSR3 LPP TDG MAP3K13 FAM13B API5 CYSTM1 SHANK2 RICTOR VDAC3 ARID2
NSMCE2 SEPTIN10 RAB28 GOLGA4 ABHD17B TRERF1 ELL2 NAA25 WAC SUGP2 GBE1 KMT5B RNF213 ARHGAP21 RNF216 MYO10 TIMP2 KANK1 PKP4 KDM5B PSMD14 PPP2R1A KCNT2 CLINT1 MCU
TESC NRP1 PIGF UBTF CHD1 SINHCAF SOCS5 DOCK1 TFPI LLGL2 DDX17 EFNA5 USP32 DEAF1 PLEKHA5 UBE2E2 HECTD4 NCOA3 RPH3AL PRKD2 MGLL UNK GRAMD1A AOPEP SMAD3
LPGAT1 PBRM1 SYT1 CACNA1D LGR4 PLCB4 MPRIP KLF13 GPATCH8 ARIH1 KLHL42 SETBP1 CLASP2 TMOD3 PTBP2 BCL2L1 OSBP ZFYVE16 ZFAND3 SRGAP1 SOS2 GFPT1 STAT5B DROSHA RIOK3
RIN2 PDE6D UBA2 FOXP1 SESTD1 CHN1 MBNL1 DNAAF9 TRMT61B SRSF11 PYGO1 TNS3 CDR2 RNF38 MTR RNF115 SMOC1 C2CD3 PCDH9 PACRGL KLHL5 ARHGAP24 ENOSF1 VPS13A ZNF638
IGF1R CERS6 NUP133 COL4A3 DCAF6 SFI1 POU2F1 KIFC3 BCAS3 PDE7A ROBO1 GATAD2A RFX7 EGLN1 CNTNAP3B SLC25A13 CAMK2D PCDHB16 TPCN1 LCOR SRPK2 PGM2L1 PLA2G4A USP4 N4BP1
DOCK5 GNE BAIAP2L1 DGLUCY LRCH3 NF1 CMIP MAP3K14 DGKH RBPMS AKAP8 PDE4D NECTIN2 ICE2 GPRC5A PITPNA FAM234A MUC5B BRWD1 SERPINA2 PAPPA PRDX1 CRK CD63 LRP10
CUX1 LGALS12 PPP4R1 MAPK1IP1L BCAP31 GSK3B DNAH14 RBM39 TMEM41B PPP6R3 ATOSA PTPN2 DERA OPHN1 NFAT5 RPS27 SBF2 ARHGEF2 DUSP16 MLLT3 BLVRB SMYD3 IKBIP ERGIC1 RABGAP1L
CPSF3 AHI1 SRSF4 JMJD1C RAP1GAP2 AARS1 THSD7A TMEM267 TANC2 FBN2 ATE1 PCCA LPIN2 WDR72 ABCC2 PHTF2 SEC24A GALNT10 COL4A5 RARS1 CADPS2 MAP4K4 EXT1 ATP9A BRAF
AKAP12 SEMA3C SNAP25 RAB3B MTHFD1L CSPP1 SUPT3H WDR59 TRPM7 HECTD1 GAREM1 CNNM2 NUFIP2 ARL15 GOT2 PEAK1 USP3 FSTL4 BICC1 FBH1 RC3H1 MSH3 SQSTM1 TC2N PRPF3
ILRUN WWOX FBXO11 SOS1 SLC35B4 RAPH1 ETF1 CACNA2D1 VEZT APPBP2 LAMB1 PDLIM5 EVA1C CP BTBD7 PCBP2 MIA2 LIN9 CLIP2 TMCC1 VPS8 NUMB TKT CCDC88A UBE2K
SLC2A3 PTEN CEACAM6 AKT3 WDR26 MIGA1 SLC25A12 FHIT DSCAM NUDCD3 ZNF609 NLK MYH10 USP36 SAE1 ABR ZCCHC8 USO1 TCF7L2 RHOA IMMP2L LMAN1 LMCD1 PCLAF THOC1
NUCKS1 BMPR1B GULP1 ZSWIM7 GTF2IRD2B UACA CAMSAP2 AGAP1 MYADM ZNF207 LSM12 GTF2F2 MYO18A PPP3CA NCOA7 AFF1 RHPN2 PPP6R2 SLC16A4 PHC3 ZMYM2 KIF13B GPC6 FCGBP OSMR
SHLD1 TLN2 HM13 PIGU ARHGAP26 PDE3A FNDC3B PDPR ZNF518A SDCCAG8 SMAD2 THSD4 VPS54 ZNF438 NPAS2 ETHE1 MRE11 TRA2A FAM107B PLCB1 PPP2R3C TMEM156 DOCK4 DUSP5 UBAP2
